# furaltadone

Organism: Homo sapiens
Source: DSigDB
Evidence: expression signature from Connectivity Map microarrays

Up in HL60 cells (1):
NUCKS1

Up in PC3 cells (1):
LINC00273
